Gene set: TIMM23
Species: Homo sapiens
Database: Harmonizome dataset LINCS L1000 CMAP CRISPR Knockout Consensus Signatures
Description: translocase of inner mitochondrial membrane 23 homolog (yeast). The protein encoded by this gene is part of a complex located in the inner mitochondrial membrane that mediates the transport of transit peptide-containing proteins across the membrane. Multiple transcript variants, one protein-coding and others not protein-coding, have been found for this gene. [provided by RefSeq, Jul 2012] (NCBI Entrez Gene Database, 100287932)
Link: https://ncbi.nlm.nih.gov/gene/100287932
Set type: gene perturbation
Association: gene-gene associations by differential expression of gene A following perturbation of gene B
Measurement: gene expression by L1000 assay

Increased expression (250):
DNMT3A AKR7A2 PLN SORBS1 BCHE GNAS SRPX ALDH1A2 FABP4 DES TMSB15A PDLIM3 FHL1 DACH1 GLOD4 ADH1B USP7 LCP1 GPM6B PRUNE2 EMP2 TYRP1 USP13 KIF20A KLHL23
PCP4 RPS6KA2 MYH11 HERC5 FXYD6 LOX MLF1 BIRC5 SLIT2 ASPN LMO3 TMEM158 TNS1 CHRDL1 HMGB1 SCG5 FASN DPT TSPYL5 POSTN NUSAP1 OIP5 KCNN2 FADS1 SNCA
WIF1 POGLUT2 ATP1A2 RNASEH2A ELOVL6 PDE2A AGPAT5 SACS GINS1 IFT81 CLGN SMTN SYNM CCNF COLEC12 CD36 PLK1 RPA3 GUCY1A1 MBD1 NSL1 DTYMK SLC35E2B RGS1 CENPF
DLGAP5 P3H4 KIF15 ISOC1 NDN FANCL OLFM1 GARS1 PCOLCE2 H2AZ1 FERMT2 PPP3CB MOXD1 DHTKD1 NELL2 NES ACTG2 HAT1 AKR7A3 AOC3 SLC25A15 ERI2 SETMAR SCUBE2 SLC6A8
MREG NETO2 CADPS2 SPC25 CBR4 HADHA PIR PCNT TNC HYOU1 RAPSN GFOD3P MLH1 CDCA4 USP1 SEMA6A PBX1 MRTFB SOX11 HLA-DPA1 DEGS1 PMEL ZNF423 CRY1 LGALS1
SPRY1 PIMREG GREM1 CNN1 STEAP1 TRIP13 NIPSNAP2 ENO2 TBC1D16 HMMR MMRN1 PCGF2 ICAM2 CXCL14 ADGRL2 GPX7 PLCB1 HPF1 HMGN2 NSD2 PDZRN3 CDC7 DNAAF5 MDK PHACTR1
CCNA2 ADAMTS3 PSIP1 CD200 VASH2 PCLO LIMCH1 CBS EPN2 FOXG1 HBB CDCA3 SALL2 TRMT5 DEK PRKD3 IDH2 SNRPB HMG20B PFKL QKI ADRA2A PDLIM5 HMGN1 KIF14
NXN IL13RA2 CEP15 BRCA1 LDB3 CES1 TCF4 BRD3 APPL1 RNF130 NVL NFKBIE RAD51AP1 ZBED1 CHKB FAM120A ARID4A NRN1 IFRD2 EXOSC4 CBR3 RAB38 GPC4 TACC3 RNF144A
GUCY1B1 PPP1CB AMDHD2 LOC283683 CHEK2 TIA1 HSPB7 N4BP2L2 TOP2B MLPH ZBTB16 EEF1A2 FAM114A1 HAUS3 PLP1 SPRY2 CAPZB PLGRKT GSDME TCEAL2 DDHD2 EMX2 MGP MIS18A CACNB2
SLC19A1 BARD1 ACTC1 NR2F1 FOXM1 NFIB GPN3 TARDBP EXOSC8 DEPDC1 CDC25C TFF1 PFKP VPS45 AKAP11 KCNMB1 KCNK3 PRELID3B RPS4Y1 CSGALNACT1 MTRR TEX30 PIP4K2A MMD BOLA1

Decreased expression (249):
TM9SF3 KLK10 ADM KRT14 TNFSF10 ALDH1A1 IFI27 SERPINA1 PERP CXCL10 KRT23 ANXA1 KLK11 TCN1 MYOF HSPA1A KRT17 GPX2 GABRP TMEM176B KRT6A DSP AOC1 CNOT4 DKK1
PTHLH BIK SERPINB1 H2BC5 EIF5A JAG1 H2AC6 AREG AKR1B10 CMAHP PTK2 PDZK1IP1 CSTA KRT5 SOX9 TMEM176A GADD45A IKBKE FTH1 TRIM29 TRIM22 GPRC5A CEMIP KRT6B CEACAM6
GATA6 SULT1C2 CLU IFIT3 LGALS3BP RND3 SAT1 S100A10 CP AZGP1 C1S DSG3 PLAU GALNT3 CCN2 CFB SERPINB5 S100A9 SNAI2 LGALS4 SPATS2L TSPAN8 PLAAT4 PPA1 MAP7
CA2 ZBED2 CEACAM5 MMP9 CXCL11 KRT15 MVP SCD5 SLC2A1 CASP2 KRT19 CXCL8 S100A11 IL32 SELENOP KRT18 JUP RALB KRT16 NEAT1 AIM2 GBP2 IL18 CDKN1A EIF2S3
APOL1 S100A8 TGFA RTP4 GLUL VNN1 FNDC3B IFITM1 KLF4 LCN2 GAB2 MYRF PI3 SPRR2B EHF IGFBP2 ITGA6 IDO1 MET RELB HMGCS2 ETHE1 GASK1B SPRR1B BEX1
SCGB2A1 CYBB MMP7 INHBB TACSTD2 GCNT3 IKZF1 PHLDA2 GBP1 HSPB1 SLC2A6 SERPINB2 SPRR3 FXYD3 BPGM DEFB1 KLF5 MYO1B CNN2 HMOX1 TIMM9 STX3 SOD2 NDRG1 EPS8L2
CLTB RRAS COL5A2 PIGR PSAP PRNP ITGB4 CREB3L1 PLS3 KRT13 BTG1 S100A7 SERPINA5 NEU1 AMIGO2 EZR IRF6 MMP12 BCL3 NPIPB3 GUCY2C SFRP4 C1QA DLK1 TUBB2A
PTGDS HOXB6 TUFT1 MICB H2BC12 SERPINB3 FGFBP1 CLCA2 CYP27B1 NUPR1 EGR1 CD59 TRIM16 APOL6 CLDN1 GRAMD2B CEACAM7 CXCL13 C3 GSDMB MUC5B OLFML2A CPA3 LTF HSPB8
RNASET2 ADD3 SAMD9 LITAF ZYX STK17B GSTP1 CA12 OPTN TPD52L1 TNFAIP2 EPHA2 TMPRSS4 ELL2 HSPA6 ALOX15B MARCKS GAPDH PDLIM1 ANXA2 MXRA7 SFN TPD52 RCBTB2 BLNK
ATP10B UBE2H TNFRSF12A CFTR TPST2 CCL20 MNDA NCK1 JUNB PLK2 LBH ZC3H12A TARP CASP10 SPRR1A KRT7 GZMA CST7 IRAG2 PKP2 SQSTM1 SLC30A1 GSTK1 TCTA
